Set: LJP005 SKBR3 3H-NVP-AUY922-0.12
Species: Homo sapiens
Database: Enrichr library LINCS L1000 Chem Pert
Set type: genes differentially expressed after treatment with a drug or compound
Resource: https://clue.io/

Up-regulated or higher (38):
- HSPA8 (heat shock protein family A (Hsp70) member 8)
- IER5 (immediate early response 5)
- FHL1 (four and a half LIM domains 1)
- TLCD3A (TLC domain containing 3A)
- DNAJB4 (DnaJ heat shock protein family (Hsp40) member B4)
- BTG2 (BTG anti-proliferation factor 2)
- JUND (JunD proto-oncogene, AP-1 transcription factor subunit)
- CYBA (cytochrome b-245 alpha chain)
- IFI27 (interferon alpha inducible protein 27)
- SORBS2 (sorbin and SH3 domain containing 2)
- HSP90B1 (heat shock protein 90 beta family member 1)
- RETREG1 (reticulophagy regulator 1)
- WIF1 (Wnt inhibitory factor 1)
- EAPP (E2F associated phosphoprotein)
- FUT8 (fucosyltransferase 8)
- WFDC2 (WAP four-disulfide core domain 2)
- SNAP25 (synaptosome associated protein 25)
- HSPH1 (heat shock protein family H (Hsp110) member 1)
- CRIP1 (cysteine rich protein 1)
- SYT1 (synaptotagmin 1)
- JUN (Jun proto-oncogene, AP-1 transcription factor subunit)
- FOLR1 (folate receptor alpha)
- HSPA6 (heat shock protein family A (Hsp70) member 6)
- DPYSL2 (dihydropyrimidinase like 2)
- DLK1 (delta like non-canonical Notch ligand 1)
- SERPINA1 (serpin family A member 1)
- H2BC8 (H2B clustered histone 8)
- DNAJB1 (DnaJ heat shock protein family (Hsp40) member B1)
- RHOB (ras homolog family member B)
- DDIT4 (DNA damage inducible transcript 4)
- HSPB1 (heat shock protein family B (small) member 1)
- BAG3 (BAG cochaperone 3)
- TNFSF10 (TNF superfamily member 10)
- ETV5 (ETS variant transcription factor 5)
- ZBTB18 (zinc finger and BTB domain containing 18)
- ADRB2 (adrenoceptor beta 2)
- TPD52L1 (TPD52 like 1)
- PDZK1 (PDZ domain containing 1)

Down-regulated or lower (23):
- AREG (amphiregulin)
- CA1 (carbonic anhydrase 1)
- CCNE2 (cyclin E2)
- CNN3 (calponin 3)
- CSTA (cystatin A)
- DUSP4 (dual specificity phosphatase 4)
- EFS (embryonal Fyn-associated substrate)
- HBB (hemoglobin subunit beta)
- HBD (hemoglobin subunit delta)
- HES1 (hes family bHLH transcription factor 1)
- IER3 (immediate early response 3)
- IGKC (immunoglobulin kappa constant)
- IGL (immunoglobulin lambda locus)
- MPO (myeloperoxidase)
- NIBAN1 (niban apoptosis regulator 1)
- PERP (p53 apoptosis effector related to PMP22)
- PPL (periplakin)
- S100A9 (S100 calcium binding protein A9)
- SERPINB2 (serpin family B member 2)
- SERPINE1 (serpin family E member 1)
- TACSTD2 (tumor associated calcium signal transducer 2)
- TMEM158 (transmembrane protein 158)
- ZEB2 (zinc finger E-box binding homeobox 2)
